Gene list: Lysine-Specific Demethylase Beige Adipogenesis GSE50934 1
Species: Mus musculus
Database: Enrichr library RNAseq Automatic GEO Signatures Mouse
Study: GSE50934
Set type: genes differentially expressed between conditions of a GEO RNA-seq study

Up-regulated or higher (250):
Gtf2ird1, Cnppd1, Pi4k2a, Lbx2, Spink5, Ferry3, Pim1, Macrod1, Gfer, Mtln, Rbbp5, Sh2d6, Ube2q1, Strbp, Clip1, Atp6v1g1, Ciapin1, Rnd1, Mafk, Atf4, Bscl2, Ptrh2, Glrx3, Pck2, Rnf220,
Fdx2, Comtd1, Pigo, Paqr3, Mib2, Nfe2l1, Ccdc107, Fam98c, Bri3bp, Lsm12, Lin37, Uqcc6, Got1, Sox11, Mark2, Arl2, Rnf114, Fosl2, Pla2g2e, Srpk1, Ciart, Pard6b, Trib3, Asns, Spg21,
Ppp1r14b, Kcmf1, Rab11fip1, Lgals3, Cdc42bpg, Sack1h, Jund, Dtnbp1, Slc3a2, Pdcd2, Alkbh3, BC024978, Pef1, Tut1, Polr2g, Cdipt, Map1lc3a, Cyb5r1, Tmt1b, Alkbh6, Sat1, Gadd45a, Slc25a28, Lypla2, Gm12345,
Grina, Bcl7b, Taf10, Tmem192, Pyurf, Tsr3, Mad2l2, Rmp24, Lta, Lrrc41, Yrdc, Dysf, Leprotl1, Lhpp, Gdf15, Mbd6, Pnrc2, Chac1, Trir, Wdr74, Edf1, B3gat3, Acbd6, Cars1, Dph5,
Stbd1, Cpsf4, Sphk2, C1qtnf12, Cers2, Pabpc4, Stambpl1, Aup1, Yars1, Ifitm6, Tinf2, Fibp, Klc2, Ppp1r15a, Stx3, Ube2j2, Stard5, TAZ, Rassf7, Tmem126a, Arhgef2, Naa20, Lmo4, Inpp5b, Ap1g2,
Ttyh2, Det1, Psme1, Dph1, Pnkp, Raf1, Farsb, Gm773, Usf1, Eif4ebp1, Krtcap2, Coq2, Cox18, Rragc, Phyhd1, Stk24, Taf6l, Necap2, Slc25a23, Wars1, Gng5, Nectin2, Lyrm4, Lamtor3, Usp12,
Rela, Camk1, Eprs1, Dynlrb1, Rhbdd1, Eif3c, Polr3c, Muc2, Arhgap33, Dvl1, Zc3hav1, Hcfc1r1, Tlnrd1, Dhx37, Mrpl17, Card19, Psph, Tmem183a, Psme2, Cdc34, Stk40, Parp11, Map4k2, Trnau1ap, Sars1,
Ube2m, Vegfb, Dcxr, Desi1, Ank1, Dusp3, Hps1, Tbrg1, Soat2, Agap1, 1700056E22Rik, Ltap1, Phf10, Tmem185b, Pyroxd2, Atp6v0b, Rnf130, Dedd, Hax1, Herpud1, H1f0, Ppp1r8, Ube4b, Gars1, Smurf1,
Rnh1, Rps6kb2, Cmip, Ubp1, Zfp777, Stip1, Nipsnap1, Plcl2, Ttc17, Trmt1, Hscb, Chka, Ddit3, Siah2, Mrpl24, Plk3, Cdsn, Hlf, Sqstm1, Pip4p1, Taf6, Dhrs9, Itga11, Nub1, Pdzd11,
Gsto1, Cd274, Bud31, Sesn2, Dnajc8, Sirt2, Slc17a9, Gm9843, Emc4, Fads3, Stap2, Arl8a, Pgpep1, Wipi2, Fbxl16, Faf1, Retreg2, Ypel5, Prkcd, Dusp8, Cln8, Mus81, Hyi, Tsku, Bloc1s2

Down-regulated or lower (250):
6430548M08Rik Abca8a Acvrl1 Adam10 Adamts12 Adamts2 Adamts9 Adamtsl4 Agtr2 AI464131 AIM1 Aldh3a1 Angpt1 Angptl2 Ankle1 Anpep Arb2a Arid4a Arl6 Asph Aspn Atad2 Atp7a Atrx Bace1
Bach1 Blmh Bmf Btc Cacna1g Casp3 Cdk19 Cep19 Ces2g Chmp1b2 Chst1 Chsy1 Clca3a2 Clec14a Clu Cnot6 Col11a1 Col4a2 Col6a1 Col6a2 Colec12 Ctnnb1 Ctsk Cyth3 Dhx9
Dipk1a Dnajc1 Dnal1 Dock4 Donson Dync2h1 Edil3 Ednra Eeig1 Egfr Epb41l4b Ercc6l Esco2 Fam171a1 Fam43a Fgf10 Fgfr3 Fignl1 Fkbp14 Fkbp7 Fmnl2 Fut8 Fzd7 Gart Gas6
Gask1a Gdpd2 Get1 Ggt5 Glt8d1 GM10717 GM10718 GM10720 GM10721 GM10722 Gm382 Gng7 Gulp1 Gvin-ps6 Gxylt1 H2ac25 H60c Hes1 Hexa Cpd Hs2st1 Hspa13 Hspa1a Hspa1b Ids
Ift140 Igfals Igsf3 Ikbip Il1r1 Il1rap Inpp1 Irag1 Irs1 Islr Itga1 Itgb1 Itgb3 Itsn1 Jag1 Kazald1 Kif16b Kifap3 Lamc1 Lancl3 Laptm4a Layn Lce1g Ldlrad4 Lman1
Lox Lrp5 Lrp6 Lrpap1 Lum Man2a2 Matn2 Mecom Mmp15 Mmp2 Mrps6 Msh6 Mtmr12 Mylk Nat8f3 Nav1 Ncald Ncapg2 Ncbp2 Nck2 Nid2 Nipa1 Notch1 Npr3 Nqo1
Nrp1 Nt5dc2 Pabir2 Pcdhb11 Pcdhb14 Pcnt Pcolce2 Pdcd4 Pdia3 Pdzd2 Peak1 Pgm5 Pi15 Pik3r4 Plod2 Plpp1 Podn Poglut1 Ppic Ppl Ppm1l Prickle1 Prkg1 Ptges Pwwp3b
Pxdn Rab12 Rab13 Ramp2 Rassf2 Rcn2 Rnf144a Rnf145 Rrm2 S100b Scara3 Sec23a Septin10 Septin6 Septin7 Serpini1 Sesn3 Sgo2a Sh2d3c Sh3bgrl Shcbp1 Siae Slc2a13 Slc36a4 Slc5a3
Slc6a6 Slc7a6 Smarca2 Snn Snrpd3 Snx4 Son Sowahc Sparcl1 Sphk1 Sptbn1 Srpx Ssr1 Stc1 Rp2 Tbc1d14 Tcf7 Tcim Tent5a Tet1 Thra Timp4 Tmem123 Tmem237 Tmem50b
Tmt1a Tmtc3 Tnfrsf25 Tnni1 Tnrc6b Trf Tril Tspan3 Txndc5 Uaca Ust Vav3 Vcl Vps26c Wdr35 Wdr44 Wipi1 Wrnip1 Xkr5 Xxylt1 Zfp354c Zfp395 Zfp763 Zfp862-ps Zrsr2-ps1
